CNIH4
Homo sapiens, CM4AI KOLF21J CRISPRi Gene Perturbation Atlas, Harmonizome

Up-regulated genes (299):
SHISA3, ZBTB17, TMPRSS13, LRRC23, YAE1, LECT2, ADD2, WIF1, ARHGAP33, NPIPA2, OR52N4, ZNF841, SLC22A14, SERTM1, TNFRSF18, DKKL1, CLIC5, IQCN, FOSB, PRSS54, FLACC1, OAF, ARL13A, MYPN, XAF1,
EXD1, CFP, ZNRF1, CD177, PLIN4, SUPT4H1, SPEF1, IGSF22, DUSP15, TUBA4B, CYP4A22, MRC1, FAM228A, DCST2, PITX1, ABHD13, EGFLAM, SACK1A, CCNI2, ENTPD2, NKX6-1, NR1H4, DNAJB1, PTCRA, BMP2,
STARD6, CFAP206, MTERF3, AADACL3, CACNB2, MAN2A2, SPATA25, TTLL10, MUC17, CD200R1L, ATP2C2, RGPD4, IL36G, CC2D2B, EDN1, UPK1A, NPIPA7, MOSPD1, NWD2, NPIPB6, PEAR1, TMPRSS11D, DOK2, AOC2, TFEB,
ERLN, ARSL, SYT4, IFT43, STRC, GTF2H2, CXCR5, APOL6, CYP26A1, ASCL3, EPHA5, RNF222, CDK15, INHA, MSR1, GNA15, ZCCHC24, TMPRSS11F, CLCF1, SYPL2, SLC6A2, MSMP, KCNK7, ERVW-1, FKBP2,
CD52, ACTL8, PTK6, CPHXL2, HAPLN1, DNMBP, NRAP, RORC, CORO2A, CALM3, PGAM2, ULBP1, SNAP25, MRO, TMEM217, TSR3, APLN, SERPINE1, RUSC2, SLC17A7, FAM86B2, TBC1D3I, TAS2R46, PLA2G4E, GAD1,
CCNB3, GRAPL, SIGLEC7, SGSH, RLN1, CHRNA4, CDC50B, CD19, ABCD1, KDM4C, HSD17B12, HADH, SLC12A6, CMKLR2, ALDH7A1, DCAF12L2, ARMC12, ITGA1, TPRG1, API5, OR2T8, SPTBN4, ZFC3H1, EPOP, CD160,
SFTA2, NDUFV3, HUS1B, SPMIP9, ROBO4, IMMP1L, CTF1, GATA4, ALKBH7, DNAJC21, GPR150, MASP2, PCK1, ABCC9, SNX14, RSPH10B2, MFAP3L, CCNF, ZNG1F, TEX101, WFDC1, MAP3K7CL, SCIN, ACTL10, AQP8,
TBCC, GPRASP1, PPEF1, NPIPA8, RAB7A, ABHD14B, HKDC1, TRPV1, CALCA, DRC5, POSTN, ZNF703, CHRFAM7A, DND1, F2RL2, HRH1, BEND4, CMTM1, TCTN2, ACSM1, NHLRC1, FRMPD4, HAPSTR2, COL21A1, KCNH1,
AZGP1, COL6A3, CASQ1, PEX13, IMPG1, REC114, ADAT3, IFI16, PHOX2A, ECH1, COL8A1, KIAA1671, CARMIL3, MTMR11, ADTRP, IGF1, PAQR9, PHLDA2, C6orf118, RBM44, DUSP10, OR13G1, FAIM2, ITIH4, ROM1,
HERC3, GGTA1, SPAAR, KLRK1, ESAM, MS4A12, RAB40A, PCDHB14, CFAP97, IRX4, RHCE, TEPSIN, DPH3, SLC9A2, PRR18, ACTB, MICU1, PODN, POTEF, DNAH2, CRYGB, FCER2, CNTN5, ACAN, PTGDS,
CD24, TP53TG5, HACL1, USP54, OR2A42, BST2, TGIF1, LAMP5, UTS2B, SLC28A2, C7orf57, TSPAN8, SSTR5, COX6A2, GNGT2, FAM111B, POP4, SLC23A1, CHD5, SHE, LEP, PRELID1, PCDHGB2, HMX3, TEKT5,
OR14A2, TMPPE, HTR1E, CCDC121, UQCRC2, LTF, H4C14, SLC37A2, PIWIL1, DNAJB13, CNTD1, CA1, WAS, PPP6R1, ARMC5, LCN2, MARCHF4, ACMSD, NLRC3, SCO1, CRACDL, F2, TSPAN32, MEP1A
